# CRCGN015_MCF10A.TP53.M_24H:B19

Organism: Homo sapiens
Source: Harmonizome dataset Carcinogenome Chemical Perturbation Carcinogenicity Signatures
Set type: small molecule perturbation
Association: gene-small molecule perturbation associations by differential expression of gene following small molecule perturbation
Measurement: gene expression by L1000 assay

dibenz(a,h)anthracene 98.59 um perturbation at 24 h in MCF10A.TP53.M (Carcinogenome)

Increased expression (22):
- PPP1R13B (protein phosphatase 1 regulatory subunit 13B)
- SPAG4 (sperm associated antigen 4)
- GNAI1 (G protein subunit alpha i1)
- CNRIP1 (cannabinoid receptor interacting protein 1)
- SLC37A4 (solute carrier family 37 member 4)
- KIF5C (kinesin family member 5C)
- SYNE2 (spectrin repeat containing nuclear envelope protein 2)
- EDEM1 (ER degradation enhancing alpha-mannosidase like protein 1)
- IKBKE (inhibitor of nuclear factor kappa B kinase subunit epsilon)
- TIPARP (TCDD inducible poly(ADP-ribose) polymerase)
- ACAA1 (acetyl-CoA acyltransferase 1)
- WASF3 (WASP family member 3)
- NOTCH1 (notch receptor 1)
- MKNK1 (MAPK interacting serine/threonine kinase 1)
- CHN1 (chimerin 1)
- CFI (complement factor I)
- TMEM204 (transmembrane protein 204)
- IGFBP3 (insulin like growth factor binding protein 3)
- IL1B (interleukin 1 beta)
- TRAM2 (translocation associated membrane protein 2)
- ITGA9 (integrin subunit alpha 9)
- TLCD3A (TLC domain containing 3A)

Decreased expression (25):
- CCDC86 (coiled-coil domain containing 86)
- HMG20B (high mobility group 20B)
- PRPF4 (pre-mRNA splicing tri-snRNP complex factor PRPF4)
- THAP11 (THAP domain containing 11)
- GRWD1 (glutamate rich WD repeat containing 1)
- YKT6 (YKT6 vesicular SNARE protein)
- KDM3A (lysine demethylase 3A)
- NLRP4 (NLR family pyrin domain containing 4)
- DSG2 (desmoglein 2)
- CDKN2A (cyclin dependent kinase inhibitor 2A)
- RPS5 (ribosomal protein S5)
- RGS2 (regulator of G protein signaling 2)
- GFUS (GDP-L-fucose synthase)
- ABITRAM (actin binding transcription modulator)
- CRTAP (cartilage associated protein)
- POLE3 (DNA polymerase epsilon 3, accessory subunit)
- BASP1 (brain abundant membrane attached signal protein 1)
- ALDH7A1 (aldehyde dehydrogenase 7 family member A1)
- MRPS2 (mitochondrial ribosomal protein S2)
- MAP2K2 (mitogen-activated protein kinase kinase 2)
- SLC31A1 (solute carrier family 31 member 1)
- CBR1 (carbonyl reductase 1)
- CD320 (CD320 molecule)
- INTS12 (integrator complex subunit 12)
- DGCR6L (DiGeorge syndrome critical region gene 6 like)
